Set: CPLANE2
Species: Homo sapiens
Database: Harmonizome dataset CM4AI KOLF21J CRISPRi Gene Perturbation Atlas
Description: ciliogenesis and planar polarity effector complex subunit 2 (NCBI Entrez Gene Database, 79363)
Set type: gene perturbation
Association: gene-gene perturbation associations by differential expression of gene A following perturbation of gene B
Measurement: gene expression by RNA-seq

Increased expression (256):
MYO7B, PRSS41, CELA3B, CILP, SH2D7, TIAM1, PAX6, MEI1, LRG1, ASB10, GPR22, MUC6, PGAM4, NXPH3, CHADL, SLC6A4, CARD18, MAP3K7CL, FGD2, VWA5B2, CD209, TMEM176A, TXNDC2, CAMP, REN,
SPRR1B, ADGB, MRC1, OVCH1, HIC1, TP53INP2, FGF7, TWIST1, OR4E2, SPDEF, FXYD3, WNK4, MYO1G, LGALS4, MPO, TRPV6, RAPSN, NCKAP1L, DPPA3, ADAT3, S100A1, HBZ, MUC22, ATOH7, ACOT12,
CLEC2B, THSD8, SPI1, HTRA4, FIMP1, OR6F1, APOBEC3H, ANO3, IFIT1B, MYEOV, RAB36, SERPINA1, TRPC7, ALX1, ZAR1, LRRC8C-DT, C8orf90, CCDC194, TMA7B, SMIM45, SMIM31, GARIN4, ERFE, LOC112694756, ALPG,
C1QA, OSTN, PLEK2, CLDN9, NKX2-6, GTF3C2, OR2A1, NRN1, NTRK1, TSSK4, XPNPEP2, COL20A1, CFAP74, NXPE2, SCN10A, OR51B2, GSC, S100P, OR2L5, C1QTNF9, C1QL3, ZAN, TLR7, TLR6, IL5,
ANXA13, PDE6A, PCDHA13, TMEM132D, BRDT, ZNF703, PRSS33, HCRT, PDCD1LG2, ZNF750, HHLA2, SOSTDC1, TMPPE, CMTM5, C17orf107, OTP, KCNA1, SLC25A31, ALDH3A1, MBOAT4, PCDHGB1, BPI, CRYBA4, CCDC27, FOXE3,
TMEM139, KLK6, EGR3, AGXT2, MUC13, HOPX, PAGE4, SLC6A13, MAP3K19, GOLGA6D, ITGB3, UTS2R, SERINC4, HKDC1, SPATA4, HK3, HPGDS, ASCL1, MLC1, TTC24, CD8B, TEX38, ANKRD2, SLC28A1, CLCNKA,
TGM4, DRC1, SLC18A1, XCR1, GOLGA8N, GRAP2, ANXA8, PDK4, TRHR, ASCL2, EPX, ACKR1, OPALIN, TMIGD2, C9orf57, HSF4, LMX1A, ACKR3, HSD17B13, TECRL, CIDEA, RESF1, ZDBF2, SLC25A5, FBXL20,
LRRC75B, EXOSC6, PLEKHN1, ETFDH, CEACAM19, PTEN, C5, CTDNEP1, ADAMTS1, PRRT1B, CD300A, JARID2, KIF5B, FEZ1, NUDT1, GINS3, VPS37D, TP53, ZNF20, NF1, SELENBP1, P2RX7, IAPP, ZBED4, DNAJC24,
ACAT1, ETF1, CABCOCO1, ADAM7, GSKIP, POM121C, FEM1A, NDUFB6, ZKSCAN7, LARGE1, DAB2, NAGK, NEDD4L, CCDC88C, DACT1, FAM124A, TRIM41, IQGAP3, AKIRIN1, SLC8A3, PRDM1, RIBC2, MID2, ALOX12B, MMP28,
GRK7, CD96, PLCXD3, HDAC2, CYP2C18, ATP5MK, CPT1B, B4GALNT3, EFCAB14, COL23A1, LAMTOR2, GAD1, RFX8, MYLK4, FBXL14, FAR2, NR2F6, SACS, KCNJ6, TNFAIP8, POLR3C, CXCL17, MORC3, CNTN4, KRT7,
MED26, PDE6D, WDR89, INPP4A, MRPS18A, HEMK2

Decreased expression (121):
MRLN, TBXA2R, KCTD21, PRODH, NUDT18, LRRC63, CDH18, TMEM88, TMEM215, ANXA9, ACAN, AMIGO1, SLC51B, NIM1K, TRPM1, TMEM86B, DRP2, C6orf58, KASH5, CBLIF, PCDH20, PLA2G2A, ALX4, LDB3, SLC1A2,
PRRT4, RUNX3, SH3TC2, IDO2, SLC35D3, LOC107986837, PAX5, RRH, RUFY4, UBE2E1, LRRC28, LLGL2, SLC27A6, UBE2F, FHOD3, OCLN, DAP, MBLAC2, RPS5, GMPR2, IL20RA, BICRAL, CHID1, ZNF717, GABRR3,
ABHD5, TMEM237, PCDHB9, ANAPC5, FKBP8, HAX1, PHF2, REV3L, ODAD2, DCUN1D4, MINDY1, PURB, DDX47, PRCP, CHRNE, SLC7A6OS, SNRNP27, PON2, GPR180, DNAJB6, FRAS1, SLC3A2, EFNA2, PLEKHO2, TRIM68,
ENTPD2, DCHS2, ADAT1, XPR1, ECSIT, DIMT1, POC5, AHSG, CACNG4, UNC80, CHSY3, RTN1, HEXA, CDH12, PLEKHG2, CDIN1, FNBP1L, ALDH4A1, AKR7A2, ATP9A, AP5Z1, STRA6, PUDP, CDON, KDM3B,
CR1L, TBCC, RPL7, ITGB5, MKLN1, HENMT1, KRT19, PICK1, DOCK1, MIA3, DNM3, PHACTR4, GPR155, MAPKAPK3, MRPS12, HSPA1A, GADD45GIP1, TMEM45A, SYNE2, DRAM2, TTLL3
